# CPC006 HEPG2 6H-sirolimus-10.0

Organism: Homo sapiens
Source: Enrichr library LINCS L1000 Chem Pert
Set type: genes differentially expressed after treatment with a drug or compound
Resource: https://clue.io/

Up-regulated or higher (68):
- ABI2 (abl interactor 2)
- ADCY9 (adenylate cyclase 9)
- ADH5 (alcohol dehydrogenase 5 (class III), chi polypeptide)
- AKR1C2 (aldo-keto reductase family 1 member C2)
- AMZ2 (archaelysin family metallopeptidase 2)
- ANKRD12 (ankyrin repeat domain 12)
- APBA1 (amyloid beta precursor protein binding family A member 1)
- ARIH1 (ariadne RBR E3 ubiquitin protein ligase 1)
- ASRGL1 (asparaginase and isoaspartyl peptidase 1)
- ATP11B (ATPase phospholipid transporting 11B (putative))
- BATF (basic leucine zipper ATF-like transcription factor)
- BMP10 (bone morphogenetic protein 10)
- C1orf35 (chromosome 1 open reading frame 35)
- C5 (complement C5)
- CASKIN2 (CASK interacting protein 2)
- CCDC144A (coiled-coil domain containing 144A)
- CCL25 (C-C motif chemokine ligand 25)
- CD81 (CD81 molecule)
- CDH3 (cadherin 3)
- CDHR1 (cadherin related family member 1)
- CEP76 (centrosomal protein 76)
- CEP97 (centrosomal protein 97)
- CLDN15 (claudin 15)
- CLINT1 (clathrin interactor 1)
- CLN3 (CLN3 lysosomal/endosomal transmembrane protein, battenin)
- COL4A3 (collagen type IV alpha 3 chain)
- COMMD8 (COMM domain containing 8)
- CPD (carboxypeptidase D)
- CREB1 (cAMP responsive element binding protein 1)
- CROCC (ciliary rootlet coiled-coil, rootletin)
- CXCL11 (C-X-C motif chemokine ligand 11)
- CYP51A1 (cytochrome P450 family 51 subfamily A member 1)
- CYTH1 (cytohesin 1)
- DECR2 (2,4-dienoyl-CoA reductase 2)
- DENR (density regulated re-initiation and release factor)
- DIAPH1 (diaphanous related formin 1)
- DICER1 (dicer 1, ribonuclease III)
- DMWD (DM1 locus, WD repeat containing)
- DSG2 (desmoglein 2)
- EIF3M (eukaryotic translation initiation factor 3 subunit M)
- EP300 (EP300 lysine acetyltransferase)
- EPOR (erythropoietin receptor)
- ERLIN1 (ER lipid raft associated 1)
- FKBP1A (FKBP prolyl isomerase 1A)
- HDAC6 (histone deacetylase 6)
- HEBP1 (heme binding protein 1)
- HSP90B1 (heat shock protein 90 beta family member 1)
- HSPH1 (heat shock protein family H (Hsp110) member 1)
- IGHM (immunoglobulin heavy constant mu)
- ITSN2 (intersectin 2)
- JUN (Jun proto-oncogene, AP-1 transcription factor subunit)
- KIF5C (kinesin family member 5C)
- KLK13 (kallikrein related peptidase 13)
- MCOLN1 (mucolipin TRP cation channel 1)
- MEAK7 (MTOR associated protein MEAK7)
- NQO2 (N-ribosyldihydronicotinamide:quinone dehydrogenase 2)
- OXA1L (OXA1L mitochondrial inner membrane insertase)
- PLS1 (plastin 1)
- PTK2B (protein tyrosine kinase 2 beta)
- RBM15B (RNA binding motif protein 15B)
- RPA2 (replication protein A2)
- SLC14A2 (solute carrier family 14 member 2)
- SLC25A13 (solute carrier family 25 member 13)
- SLC5A6 (solute carrier family 5 member 6)
- SYNGR3 (synaptogyrin 3)
- TAPBPL (TAP binding protein like)
- TFDP2 (transcription factor Dp-2)
- TMEM39B (transmembrane protein 39B)

Down-regulated or lower (27):
COPB2, BCAT1, ZNHIT2, ZSCAN12, CXCR3, BABAM2, ZYX, ZNF79, PTPRK, PTPN12, ASMT, ATXN7L1, RMC1, CD59, ZNF783, ZPBP, ZNHIT6, TEDC2, ALDH6A1, ADGRB3, ZNF839, BZW1, JMJD6, KRT84, ZSCAN16,
CLPP, NRF1
